Organism: Homo sapiens
Source: Harmonizome dataset NIBR DRUG-seq U2OS MoA Box Gene Expression Profiles
Set type: drug perturbation
Association: gene-drug perturbation associations by differential expression of gene following drug perturbation
Measurement: gene expression by RNA-seq

Increased expression (14):
RPS16, RPL37A, PSMC5, ZNF90, CCT7, FTL, UBA52, SYTL1, TNNT1, MYDGF, OLFML3, RPS15, AKR1D1, RPS14

Decreased expression (2):
- ZNF740 (zinc finger protein 740)
- MORF4L2 (mortality factor 4 like 2)

Gene set: AC-96-OO08_0.1uM
Dose=0.1uM, cyclosporin A, Cyclophilin D Inhibitors;binds to cyclophilin;Cyclophilin modulator;Calcineurin inhibitor;Cyclphilin A Inhibitors targeting PPIA, PPID, PPP3CA, PPP3CB, PPP3CC, PPP3R1, PPP3R2 (Novartis, 5284373)
Link: https://pubchem.ncbi.nlm.nih.gov/compound/5284373
